CDCA8
Homo sapiens, CM4AI KOLF21J CRISPRi Gene Perturbation Atlas, Harmonizome

Up-regulated genes (236):
DOK3, LOC124903233, RASA4B, TAS2R46, TUBA8, TMEM225B, GABRR3, IL6R, RBM14, RPL3L, WSCD2, PTCH2, SELENOI, DUSP8, HES7, NCKAP1L, DNAH2, MYO7A, MXD3, CA1, FER1L6, HERC2, C1QTNF3, MUSK, FYB1,
C20orf204, PLAT, CTNNBL1, H2BC8, MOGAT3, PARVG, MTRF1, OR56B1, ATP1A4, CNTD1, SERPINC1, CYSRT1, PLA2R1, SCNN1D, SYTL5, SGIP1, CEP89, SACK1F, ACTR1B, PEX11A, CCDC178, ADRB1, ATOH8, DHX57, AKR1C2,
KCTD21, SERPINB8, RBM20, LRRTM1, RHOXF2, AKAP9, GPR75, CRYBA4, TAPBPL, SPTLC1, ROPN1B, RAD51, INSL6, C1QL2, NANOS3, KRTAP13-4, TET2, ASTL, CFAP52, SULT1A2, GBA1, TBX15, RBM45, BLNK, H2AC15,
ANKS1A, PATE2, SLC39A12, ANAPC5, KCNE1, SPMIP3, PNMA8B, SIDT1, SPMAP1, H4C9, CCR3, EVI2B, CCT6B, PSORS1C2, H1-1, DYNAP, PDE6D, WDR76, MINAR2, TRIM9, NLRP9, SLN, PLAC1, SEC14L5, CCDC83,
SH2D7, PDE6A, AVL9, KPNA1, RIMBP2, SIPA1L1, PCDHGA12, HTR6, CES3, LRRC38, OCSTAMP, UBE2NL, CEL, ASB12, C7orf57, RABGGTA, ACRBP, MIGA1, CACNA1H, DSC1, CRYGB, FBLN7, YIPF7, GRAP2, PCDHGB6,
DLEC1, CSAG2, NLRP1, EPB41L4A, TMEM235, RAG1, ELSPBP1, SMIM22, RNF150, SPATA45, TMEM139, IP6K3, GJC2, LBP, PLAAT4, KCNJ1, CAMK2B, BRWD3, PNPLA7, TRPT1, TMPRSS6, CLEC4G, TRIM73, MTTP, RGPD4,
UGGT2, RGL4, BOLL, CD5, PROB1, NEBL, FAM216B, TYR, CALB1, NREP, RFX6, ANKRD7, SLA2, BTG4, RASGRP3, FRK, CD34, LOC122539214, PTPRB, OR2I1, VWA3B, IRX4, PLPP7, GJA4, C9orf57,
PCDHGA4, ARHGDIB, HOGA1, MAOB, CPLX1, ANKRD31, PADI4, GDPD4, PCDHB10, DUSP3, FLRT3, NR1I3, ZNF300, GPR179, LRRN4CL, SPATC1, DNAJB7, PENK, SERTAD4, KCND2, ZAN, SPDYE17, CHL1, AHR, TANC2,
LOC107986837, NAPSA, SOX15, CCDC177, CNOT4, PGBD4, RMI2, SPR, SPOCK2, SSTR1, TMEM132E, GOLGA7B, SPINK9, MYOM3, DND1, PDZD9, SLC2A5, DEFB131B, MEN1, UPK3BL2, MAGIX, CGGBP1, NHLRC4, UCP3, TP53,
BLOC1S5, LRRC55, SLC6A2, ADORA3, AMN, MNX1, NSG2, MMP12, AMBP, LONRF2, MUC15
